# APBB1

Organism: Homo sapiens
Source: CM4AI KOLF21J CRISPRi Gene Perturbation Atlas, Harmonizome

Up-regulated genes (219):
GPR132, HTR6, KIRREL2, IQCN, FRK, PRF1, APOA1, GPAT2, EVPLL, TGM6, CHRM2, LOC124904542, GPR61, ADAD1, TACR3, GPRC6A, TMEM31, NGB, RUNX3, APLN, CRIPTO, HAND1, OR2A1, SIRPG, TRPM1,
CCDC13, TFEC, CACFD1, ZNF541, AOPEP, MAZ, CCDC198, FRMPD2, NUDT18, ICMT, GPR35, FBXO31, TNNI1, CTRC, IMPG1, B3GALT6, KLKB1, ITGBL1, CAPSL, KLHL41, ACOT1, NPR3, TEX19, SBSN, MAML3,
IGSF22, ANGPTL8, MTHFSD, CD34, CYP26B1, PCDHGA7, NR1I3, HES4, NFIX, ARMH4, LY86, AIPL1, TCEA3, BPIFB4, FKBP1A, ADGRF5, PIM1, OR14A2, CDC45, NRAP, INTS3, RPUSD2, MPP7, NLRP14, FRMD7,
SAC3D1, MEIS2, CYP4A22, ASRGL1, PAX5, DNAAF1, NWD2, MSANTD5, DCXR, PF4V1, NOTCH2NLB, ZNF292, PRDX6, TAF9B, PLA2G2C, FBLL1, FMR1NB, IRAG2, MAGI3, SERPINA5, TMIGD1, AGR2, RHAG, SDHD, KLK2,
PPP1R27, FGF10, RPEL1, LAMB4, ADCY4, SLC25A31, NRN1, LHX9, ZACN, CXorf65, CHRNB3, ANKLE2, A1CF, NUPR1, ARHGEF15, RGS11, GOLGA8O, PSMA8, PTGS2, OTOF, PCBP3, TMEM52B, FGF17, TEKT2, CFAP276,
RNF224, MAS1, NINL, THTPA, IL23R, CIMIP4, WT1, QNG1, RHCE, CLDN14, SNAPIN, JADE2, PRDM8, RNASE6, POU3F3, CATSPERH, DPP8, MTTP, CHIA, TMPRSS15, IL6, SOST, CCDC197, GAS2, SPSB3,
SACK1A, ZNF234, ERBB4, DUSP10, HNF1B, EZR, LOC112694756, DIO3, CNOT3, KLK7, ZNF467, NR5A1, PGLYRP2, ACKR2, CXCL16, ANGPTL5, C13orf46, ERVW-1, RESP18, KRT13, IL16, CLEC4C, TEX38, ATP4B, SLC18A1,
ITGB3, PLEKHA4, AGTR1, ADAM18, CCER2, MYO1G, CLDN9, SKOR2, USH1G, TM4SF1, NUGGC, ADAM2, ANKRD55, COL19A1, TBX3, WFDC10B, ZBTB16, PTPRE, DGKQ, PROX2, FAM180A, CXCR2, RGSL1, KCNV1, P2RX2,
DUOXA1, ZP2, DCAF8L2, CALML5, GDI1, SLC6A13, GOLGA8M, SHCBP1L, GRM7, KRTAP10-2, NLRP4, NPIPB6, ZBED11, PGR, NAA20, CHCT1, GOLGA8T, CHRD, ATP13A5
